Organism: Homo sapiens
Source: Harmonizome dataset Carcinogenome Chemical Perturbation Carcinogenicity Signatures
Set type: small molecule perturbation
Association: gene-small molecule perturbation associations by differential expression of gene following small molecule perturbation
Measurement: gene expression by L1000 assay

Increased expression (8):
SNAP25, STIMATE, SRC, EDN1, MAMLD1, TPD52L2, PPARG, CCNA1

Decreased expression (8):
- SCYL3 (SCY1 like pseudokinase 3)
- MTERF3 (mitochondrial transcription termination factor 3)
- ARID4B (AT-rich interaction domain 4B)
- RPA3 (replication protein A3)
- CREG1 (cellular repressor of E1A stimulated genes 1)
- EXOSC4 (exosome component 4)
- ADI1 (acireductone dioxygenase 1)
- HMGCS1 (3-hydroxy-3-methylglutaryl-CoA synthase 1)

Set: CRCGN016_MCF10A.WT.HP_24H:E03
indole 11.27 um perturbation at 24 h in MCF10A.WT.HP (Carcinogenome)
